Gene set: Tgfβri Gata4 Deficient Cancers GSE85001 1
Species: Homo sapiens
Database: Enrichr library RNAseq Automatic GEO Signatures Human
Study: GSE85001
Set type: genes differentially expressed between conditions of a GEO RNA-seq study

Up-regulated or higher (250):
AMBN, TM4SF1, PKP2, F10, RYR3, TMEM97, PLS1, RBM47, TLDC2, PLXNC1, EZR, AKR1C1, CD36, HMGCR, CEACAM1, EML5, PRR5, IL17RE, MOSPD1, DENND11, S1PR3, KCNJ13, GATA4, RP11-407N17.3, VEGFA,
CCNYL1, GKN2, HACD2, WNT3, CYP2S1, RP11-385D13.1, OSBP, ARHGAP17, GSDME, TMC5, BICDL1, TRIML2, TM4SF5, DES, OSBPL3, VTN, SLC7A8, HMGCS2, TSPAN8, MORC3, PIAS2, GATM, NT5E, ANKRD50, SLC27A2,
LRP4, GCKR, P2RY2, HSD3B2, ANPEP, SLC13A2, CNTFR, FABP1, CPPED1, LGALS4, CREB3L3, HABP2, CALB2, INSRR, ABCA7, MTSS1, SLCO2B1, SLC35D1, SORD2P, MRO, CBR1, SPPL2A, PRSS12, MBOAT4, UNC5CL,
TRIOBP, ODCP, TAOK3, SIT1, FUT8, TMPRSS2, SORD, ENTPD7, CDH17, MCU, BTNL8, RRAS2, WT1, PLCE1, FBXW10B, SMAGP, AC004381.6, NDRG4, EPS8L3, ROR1, PNMA1, MSMB, AKR1B10P1, EPB41L1, EEIG1,
DOCK11, ITLN2, ARHGAP42, FNBP1, ACY1, C7, AKR1B15, OSGIN1, TAC3, RETREG1, CACNA1S, PTPN9, SH3KBP1, DOCK10, LYN, SLC20A1, CTSE, LIFR, ARL4D, RFFL, VSIG1, MB21D2, RASSF6, REG4, KLF6,
PARD6B, ATG4A, CCDC177, DEPTOR, TGFBR1, GFI1, SGMS1, DNAJB5, RGS3, FBLN2, MDGA1, TNFSF12-TNFSF13, B4GALNT2, PCYT1A, MGST3, RP2, SLC4A11, BAIAP2L2, PICALM, BIN2, AVPR1A, RAB10, HDC, SRGAP2B, FBXO33,
SH3BP5, IDH1, TM2D2, SLC40A1, LBH, CYSTM1, ABCC5, SPON1, WEE2, STX12, MRPS36P1, HCG4P3, LRRC1, GFOD1, YWHAZP2, VSIG10, RNASE1, SPARC, LIMK2, DUSP4, NRSN1, PIWIL2, DLG5, ADAM9, MYBL2,
PELI2, POTEE, KCNK5, SOST, PCYT2, TIMP3, SLC43A2, PLAT, AP1S3, CHST7, TMEM135, MICU1, SH3TC2, BTN1A1, SLC35D2, SLC1A1, AQP11, ODC1, GFM2, ALDH9A1, ABCB6, PHOSPHO1, ST6GALNAC1, GPRC5B, C10orf105,
DEGS1, CYP4F11, RAB31, NECAB2, SHROOM1, NFKBIZ, PHETA1, IFI6, AKR1B10, IL1R1, GSTA1, ANXA3, NTRK1, PKDCC, MYO1A, BCAR3, HTR1F, WSB2, ADGRA1, CYP26A1, CIDEC, ANXA13, SLC29A3, FNDC4, CYMP,
ABHD4, USP13, SEMA6C, EFR3B, BMP2K, IL17RC, HUNK, SNX25, FAM151A, GSTA2, PABIR3, TMEM238L, FLVCR1, KLF4, PRKCI, OXTR, ALDH2, UBL3, RELL1, HNF4A, HSD3B1, RP11-756P10.3, PABIR2, DGKG, ZNF362

Down-regulated or lower (250):
AC007325.2, AC016142.1, AC104981.1, AC112229.1, ADAMTS10, ADAMTS15, ADH6, AGT, AGTR1, AHSG, AL022067.1, AL133335.1, ALDOC, ALX4, ANGPTL4, AOX1, AP000344.4, AQP3, ARHGAP25, ARL4C, ASB4, ASGR1, ATF3, BCL2A1, BCL6,
BDNF, BICC1, BMERB1, BMP4, BTBD16, C1DP1, C1QTNF1, C1QTNF3-AMACR, C3, C4BPA, CA8, CA9, CACNA1D, CACNA1H, CASTOR1, CCDC198, CCL20, CCL5, CCN1, CCN2, CCR7, CD7, CDA, CDH16, CDR1,
CEACAM6, CEBPB, CFAP300, CFD, CFH, CFHR1, CFI, CH17-296N19.1, CHGB, CKMT1A, CLDN2, CLEC2B, CLEC4E, CNTNAP3, CNTNAP3B, COL24A1, COL4A6, COXFA4L3, CP, CPS1, CREM, CRIP3, CST1, CST2, CTD-2114J12.1,
CTD-2207O23.10, CXCL1, CXCL3, CXCL5, CXCL8, CYGB, CYP24A1, CYTIP, DCC, DIO2, DKK1, DPP4, DUSP1, DUSP16, EDN1, EFNA1, EGR1, ELOVL3, ENTPD2, EPCAM, ERBB3, EREG, EVX1, F13B, F5,
FCMR, FIBCD1, FILIP1, FMNL1, GABRE, GAL3ST1, GBP2, GLRX, GRAMD2B, GRB7, H4C8, HHIPL2, HILPDA, HLA-DMA, HLA-DMB, HNRNPA1P10, HR, ICAM1, ID4, IER3, IFITM1, IGFBP1, IGFBP3, IGFBP4, IGFBP7,
IGFL1, IL15, ITIH2, JUNB, KBTBD8, KCNJ16, KCNJ6, KCNN4, KCNT2, KCNU1, KIF12, KLRC2, KLRG2, KRT82, KRT84, KRT86, LBP, LCN2, LHX9, LIF, LPAR6, LTB, LY6D, MAFK, MAP3K8,
MCTP1, MGAT5B, MMP2, MMP9, MROH2A, MT1X, MUC5B, MYCN, NAB2, NAV2, NFATC4, NFIL3, NFKBIA, NPTX1, NR2F1, NR4A1, NRP2, NTRK3, OLFM2, PADI1, PADI3, PCDHB12, PLA1A, PLA2G4A, PLPP1,
POU1F1, PRSS23, PRTN3, PTGER2, PTGS2, RAET1G, RARB, RASD1, RASSF5, RBP4, RNF43, RP11-241F15.7, RP11-277P12.6, RP11-488C13.1, RP11-507E23.1, RP11-512M8.5, RP11-544M22.13, RP11-5P18.10, RPL23AP45, RPL7P32, RSPO3, SAMD11, SCNN1A, SDR16C5, SELE,
SERPINA1, SERPINA5, SERPINA6, SERPINB8, SFRP4, SH2D5, SLC16A3, SLC1A7, SLC23A2, SLC26A9, SLCO1B3, SMIM24, SNCG, SOCS3, SOX2, SPATA12, SPTSSA, SPX, STAT4, STMN3, SYTL1, TCIM, TFAP2A, TFPI2, TGFB2,
THRB, TM4SF4, TMEM100, TMEM156, TMSB15A, TMSB15B, TNFAIP2, TNFAIP6, TNFSF15, TNS4, TREX2, TRIM31, UBD, USP53, VAV3, VDR, VEGFC, VSTM1, WNT2, XKRX, XXBAC-BPG181M17.5, ZC3H12A, ZDHHC8BP, ZNF281, ZNF503
